BRD-K99048639
Homo sapiens, Harmonizome dataset LINCS L1000 CMAP Chemical Perturbation Consensus Signatures

Set type: small molecule perturbation
Association: gene-small molecule associations by differential expression of gene following small molecule perturbation
Measurement: gene expression by L1000 assay

Increased expression (348):
KCNH1, CTPS1, ZFP69B, H2BC17, CACNG4, HRH4, RFPL1, PDC, KCNC4, VOPP1, ASB1, CHRNA4, ZNF613, JPH2, AMELX, PAX4, SAGE1, SEMG2, TRIM3, CDH9, CTAGE11P, ZNF674, SEPTIN7, NEUROD1, TSPAN2,
CFAP68, DCAF8, GLRA1, KCNJ10, RAB9BP1, CCDC134, GLP2R, H2BC11, IL12B, CLSPN, MUC7, PIMREG, SMR3A, USP49, AGBL3, MTRF1L, PDE6H, ARHGAP11A, GRIK3, FUT9, OR2J2, ASCL2, IFNA1, TRA2B, CCAR2,
DGCR8, OPRM1, PDE6C, DHODH, FBXO4, NRDE2, NPTX1, DDX19A, APEX2, USP27X, CHKB, TNIP3, IGF2BP2, NHLRC2, ADGRB2, DMP1, SMAD3, TLE2, ZNF407, RASA1, THPO, MINK1, SPATA20, OR1G1, LINC00939,
PPIL2, RIT2, GSC2, BUB3, SLC8A1, LMO1, GCM2, HTR7P1, PMCHL1, SEMG1, DHFRP3, ZNF80, BRD9, DEK, TLX3, ZNF471, CENPT, KPTN, CACNA2D1, SMG7-AS1, KLHL23, USH2A, DUSP21, KAT2B, EN1,
CRX, DCC, OPRD1, MAPK8IP1, BRINP1, TLL1, VENTXP1, MAGEB1, TMA16, MRPL2, HOXB8, MAGEC3, SYCE1L, SLC25A22, ESRRB, PPP1R37, KCTD15, FOXM1, KRTAP9-9, SPO11, MTMR7, C1orf216, ZNF41, OMP, MED22,
ZNF214, NCR1, SLC4A10, DLGAP4, MMP20, SOAT2, FAM13C, TRMT5, PLXNB2, ARHGAP45, KCNB2, TMEM147-AS1, GDF11, PCDHA9, ZNF302, CTDSP1, ZNF146, CDY1, NHERF2, INSM1, COL19A1, LPA, PPM1E, PRMT8, SEC14L1P1,
ST8SIA5, ZBED5, ERBB2, PTTG2, ZGPAT, PAQR5, OPCML, LRP1B, CNKSR2, GABRA3, TAB1, MPRIP, PDLIM7, AKR1D1, RARS2, PRR16, MAGIX, TNP2, ATP13A3, VHL, KLHDC8A, KRTAP5-9, PCDH11X, GNG13, GNGT1,
IFNA8, RING1, PCDHGA3, VAX2, SGCG, LIN28A, MAP3K6, UNG, TAFAZZIN, MLLT1, TBL3, TMEM223, KRTAP4-7, RBL1, GPR63, MAP3K4, GARNL3, DKC1, CTDNEP1, TBCCD1, WWP2, THAP9, CHRD, PPP4R1, CLCA3P,
FGF12, MTMR8, THNSL1, EXO5, SHANK1, POU4F3, COA7, TRPC4, BBS10, TTI1, MAGEA11, DUS2, CHRM3, EIF2B5, LZTR1, LGALS13, FCN2, CEP97, HIC1, GRWD1, GRID2, LPAR4, IER2, TMEM177, LRRTM4,
NKX3-2, PAK2, DDX23, TNNI3K, KIRREL1, TUG1, MC3R, FGF8, KARS1, SEC14L3, NPC1L1, WDR77, CBX3, NAT10, FAAP100, MIA2, CDH8, OR3A1, LCOR, DOT1L, GUCY2F, GPR176, NIN, TRPC5, SLC30A4,
ELN, TNFRSF4, MSL1, OCM2, PCDHB8, POGLUT1, RFPL1S, ACAN, ANGPTL2, CFTR, CDC7, TECTA, PAPOLB, GRTP1, MLNR, INTS5, BPESC1, SPOCK3, NDUFS2, DDX17, GPR25, PLA2G1B, TAS2R9, NPBWR2, DNASE2B,
MED16, ZNF282, PITPNM3, KRTAP1-1, ZYX, ZSCAN12, POU1F1, MOGS, DAGLA, SOX14, HS3ST3B1, F2RL3, KRT35, SNRNP35, CA10, LCAT, UTF1, HMGN4, CABP2, LINC00588, SLC4A2, ZNF234, VSX1, GPATCH4, TACC3,
NR1I3, CDON, KRT12, SMTN, CMKLR2, NRXN2, MRM2, KNL1, AFAP1, GRM7, ARSL, MAP3K11, LSG1, SPAG7, LIN7C, WDR3, NETO2, SRSF3, FEZF2, ACTR3, FOXB1, SLITRK3, CYP2C19, PCDHGC3, POU3F3,
JPH3, MRM1, BMP8B, SPATA31F2P, TGFBRAP1, B3GALT2, PCDHGA1, PHF14, LPAL2, IFNA5, WDR46, NPRL3, RTL8A, FLOT2, IRGC, GRM8, PLEKHA2, ZNF580, H4C7, PHACTR2, MUS81, FUS, PKD2L2

Decreased expression (156):
BAMBI, MBNL2, SAT1, IFNGR1, WIPI1, ATP6V1G1, HEY1, EPHA4, STRN, FCER1A, C3, IFI27, PDZD8, KCNE4, TRAK2, HSPH1, ASMTL, KLHL21, CHP1, NPC1, SOD1, PRSS23, PLPP1, GDE1, ATP6V1C1,
HDC, NFIL3, KLF4, SPDEF, GP1BA, ZBTB43, ZNF277, CCNG2, ATF3, SAP18, GATA3, CTSH, UBE2H, MRPL18, HLA-A, C3orf52, SIK1, HSPA2, CSNK2A2, PGM1, PAX8, ST6GALNAC2, GEM, MOXD1, BAG3,
GATA2, UBE2V1, GPER1, S100P, HSPA6, CPA3, HERC6, OAS2, HSPE1, DNAJB4, IRS2, STOM, HSPA14, C2CD2, USP20, TXN, RIOK3, PAK3, SOS1, MXD1, OSER1, F13A1, RPL27, MBD1, RPLP2,
AGR2, GM2A, TRIM66, DUSP10, RPL9, PRNP, HSF2, B3GNT2, RSRC2, BTG3, SGPP1, OAS3, WDR48, RPL38, CYBB, COQ10B, MTFR1, EMCN, MAFB, PRDM1, LILRB4, CCN3, ARHGEF5, TMEM243, SLC2A9,
AKR1B10, RTCA, PLEKHF2, SLC1A3, PSMB7, C21orf91, CDH3, MX1, DYNLL1, TULP4, FZD4, OAS1, CD163, AVPI1, CAPN9, HSD17B12, PTPRB, RSAD2, STT3A, WHRN, DTX4, TSC22D3, ARPC1A, IQCK, CANX,
SCP2, USP16, SNIP1, RAB9A, BECN1, TSPAN1, CD55, PTENP1, PPP6C, LYN, MANF, DNAJB9, PSMD6, AGTPBP1, PNP, MUC5B, IFI44L, ELP1, HTR2B, C8orf44, JAM3, ZDHHC11, TNFAIP3, CLDND1, MAN2B2,
CSF1R, CCP110, MYCBP2, HSPA1L, RBBP4, ELF1
